Organism: Homo sapiens
Source: Enrichr library RNAseq Automatic GEO Signatures Human
Set type: genes differentially expressed between conditions of a GEO RNA-seq study

Up-regulated or higher (250):
A2ML1, AASS, ABC7-42391500H16.4, ABCA3, ABCC13, ACOT2, ADA, ADAM15, ADGRG1, AFAP1L1, AIG1, AKR1C3, ALDH1A1, ANO5, APBB1IP, APOL3, AQP3, ARHGAP10, ARHGAP26, ARHGEF2, ARHGEF37, ATP6V0D1, BCAM, BEND7, BLOC1S5-TXNDC5,
BMERB1, BMP2, BMP2K, C1orf115, C3orf80, CA1, CA2, CA3, CAPN5, CASZ1, CAT, CBX4, CD34, CD40, CD44, CD82, CDC42EP1, CDK14, CDK19, CDKN2AIP, CDSN, CDYL2, CKAP2L, CLIC2, COL6A3,
COLQ, CREB3L1, CTC-281F24.3, CTDSPL, CTNNA1, CTSZ, CYSLTR2, DAAM1, DCK, DCTN4, DDO, DPEP3, DYSF, EDIL3, EGFL7, EIF4E3, EMILIN1, ENAH, EPB41L2, EPHX1, EVA1C, EVC, EVPL, F8A1, FAM13A,
FAM81A, FCER1A, FHL2, FMNL3, FOXO1, FSD1L, GALNT5, GBP3, GCH1, GCLM, GCNT2, GCOM1, GNAZ, GPC1, GPR27, GRINA, GRM4, GSN, GSTM3, GSTM5, GTF2H2C, GTF2IP4, GTSF1, GUSBP9, HBB,
HBD, HERC6, HEYL, HLA-B, HLA-K, HOMER2, HOXB5, HR, HSD11B2, HSD3B7, HTATIP2, IFI27, IFI27L2, IFI44, IGHD, IMPA2, INF2, ITPKB, ITPR3, JAKMIP1, JAZF1, KCNJ12, KIAA0930, KIF21A, KIF26A,
KLHDC8A, KRT18, KRT8, LCN2, LDHC, LGALS3, LINC02693, LINC03040, LMNA, LRRC37A, LRRCC1, LTBP1, LTF, LY9, MALRD1, MAP3K5, MAP7, MFSD6, MGAT3, MGLL, MINDY3, MMP14, MRGPRE, MTCL1, MTCL2,
MYZAP, NAP1L2, NBPF3, NECTIN1, NEDD8-MDP1, NEO1, NEURL1B, NEURL3, NFIA, NFIX, NINJ2, NPIPA5, NRIP3, PCDH1, PDCL, PDGFA, PDZK1IP1, PGAP4, PGM2L1, PIK3AP1, PIP5K1B, PITPNC1, PKD1P5, PLAAT1, PLXND1,
PMP22, PNMA8A, POMGNT2, PPP1R9B, PRKAR1B, PRKCE, PRKD1, PRKG2, PRR34, PTGR3, RAB36, RAB6B, RADX, RANBP10, RBPMS2, RELN, RHCE, RHOF, RNF182, RNH1, RP11-15J10.1, RP11-468E2.1, RP5-862P8.2, RPH3AL, RPL17-C18orf32,
RPL3P2, RSAD2, RTN1, RTP4, SARM1, SCARB2, SEC14L2, SELENOP, SEPTIN5, SERINC5, SERPINE2, SHISA4, SIK1, SLC22A16, SLC2A4RG, SLC50A1, SLC7A8, SMN1, SNTB1, STAU1, STK17B, STOM, STPG4, STX11, STXBP1,
SVIP, SYBU, TACC1, TEAD4, TMED10P2, TMEM158, TNFAIP6, TNS3, TNXB, TOLLIP, TP53I11, TPD52, TRIM29, TSPAN33, TSPO, TUBA1A, UGT2B7, VASN, VAV2, VWF, WDR41, WWC3, XAF1, XXYAC-YRM2136_A.2, ZNF385D

Down-regulated or lower (250):
IL5RA, TBKBP1, SLC17A9, ITGA5, PCSK5, ARHGAP4, BCO2, PARP12, FMNL1, PI4KAP1, MYO18B, ZNF738, SAMSN1, GALM, DRC8, CCND2, SLC9A2, GPR65, GATA5, PHGDH, HES1, MPEG1, C11orf21, PRXL2A, AC084219.2,
ELANE, ZNF626, PROM2, MAP4K2, ITGAV, NSMF, SELPLG, AXL, SP8, S100A9, TRIB2, CDK10, CCDC136, HPGDS, HMGN3, RP11-178L8.4, MECOM, ICAM4, CDH8, IGF2BP3, TCAP, FLT4, ANGPTL4, TRMT1, TSPAN32,
LOXL4, CRYBB2P1, NCF4, COL4A5, TSNARE1, ARAP3, ADA2, BCL6B, THBD, SCML1, C1QTNF3-AMACR, TUBB6, LIN28B, RASL10A, AADAT, PCOLCE, CD53, MRC2, TSPOAP1, S100A8, KCTD12, BACH2, APOBEC3D, CLSTN3, AEBP1,
KAT2A, NBEAL2, DDX51, PLK2, RRN3P1, AC007325.4, CHD7, CCNA1, PLD1, PLAGL2, WHRN, APLNR, ZNF488, FAM184A, CAMK2D, EDA2R, ZFTA, HSD17B7P2, ZNF90, TMEM232, PRTN3, PLXNA2, POGLUT3, FBXO41, CARD9,
PIEZO2, SIGLEC5, MEIOB, ATAD3B, PI4KAP2, LRP6, KHDRBS3, TIMP3, GGT5, PRDM11, ATP10A, CTD-2514C3.1, TMEM268, DNALI1, ARHGEF33, TMEM273, MARCKS, RPL13P12, PLD4, ARID3A, RAB31, PNMT, ITPRIPL1, PLEKHA4, MPO,
EMID1, TSPYL5, AC241377.1, SYNGR3, SCX, APOE, RP11-384K6.6, GRIK1, TOX, TMIGD2, WNK2, MOB3B, CSF1R, IRF8, CTD-2207O23.3, LEF1, GDF15, HEY2, PABPC1L, ADAMTSL4, MS4A3, PUDP, LITAF, ZNF826P, GABRE,
RP11-22B23.2, SLC16A9, PXDN, CNN3, CDK15, GNAI1, CD93, PLD3, GASK1B, TUBAL3, HDDC2, ZNF493, HBE1, SLC45A3, ADAMTSL5, PTPN13, TSEN54, RRAS2, PRH1, UBE2E2, SPP1, MAGEF1, COTL1, TMEM51, ENC1,
MDFIC, SH3BP4, GAS7, MAGI3, IGHM, ST3GAL5, MNDA, HBG2, TINAGL1, CERS4, RRP7BP, SPMIP5, GOLM1, MMP9, NT5C2, INPP4A, CCR7, SMAD6, HOMER1, NTPCR, NPIPB15, CD86, SLC5A11, ZNF43, ARL17A,
SH3TC1, LRRC8C, PYGO1, PDE3B, ZNF486, PLAG1, TRAF5, SACK1A, AHNAK, ROBO1, HMGA2, CNRIP1, IGF2BP1, CD70, RBP5, PEAK3, CLEC10A, HLA-DRB4, NMU, USP40, ZNF704, HIC2, C19orf38, NT5DC2, PER3,
APOBEC3F, AC104389.1, LRRC37A4P, SDHAP1, INTS4P1, SERPINB6, SURF1, OGT, FBLN1, NEFH, EEIG1, CEMP1, CCDC8, C1QTNF4, PLPP1, ANO1, PRH1-PRR4, NETO2, REEP6, CEMIP2, HBZ, TGFBI, CSF2RB, EPX, ADPGK

Set: Hemoglobin Switching Lin28B-Mediated Bcl11A GSE118358 1
Study: GSE118358
